Organism: Homo sapiens
Source: Enrichr library L1000 Kinase and GPCR Perturbations
Set type: genes differentially expressed after knockdown, knockout, mutation or overexpression of the named gene
Resource: https://clue.io/

Up-regulated or higher (300):
A4GNT, AAMDC, ABCC9, ABI3BP, ACTB, ADAM22, ADAM5, ADAMTS20, ADRA1A, AGBL3, ALKBH1, AP4E1, APAF1, APBA3, ART1, ASB4, ASCL3, ASIC3, ATG12, ATP1B4, ATP2B3, AVPR1A, BBS9, BMP1, BMP3,
BPESC1, BTC, BTNL2, BTRC, C2CD3, CADPS, CATSPERG, CCKAR, CDH20, CDON, CDY1, CEP83, CEP85, CERNA1, CFAP68, CHML, CHRNB4, CHRNE, CMKLR2, CNNM2, COX10, CRHR2, CYP19A1, CYP2R1, CYP2U1,
DCAF17, DDX19A, DIAPH2-AS1, DOT1L, DRD3, DRICH1, DYRK1A, EDRF1, ELL, EPB41L4A, EXOC6B, FAM13C, FAM224A, FBXO4, FCGR1A, FETUB, FLJ13224, FMO6P, FRMD4B, GABRR1, GADD45B, GAPDH, GARNL3, GCC1, GCKR,
GCM2, GCNT4, GIPR, GJA9, GLRA1, GNAT2, GNG13, GNRHR, GTPBP10, GUCY1A2, H2AC14, H2AC16, H2AC4, H2BC17, H3-4, H3C1, H3C12, H4C4, H4C7, HCG4B, HCN4, HES2, HNF4G, HNRNPA2B1, HR44,
HRH4, HS3ST3B1, HTR3B, ICOSLG, IFNA1, IFNA10, IFNA16, IFNA2, IFNA5, IFNA8, IFNW1, IL23A, IMPG1, ITGB1, ITSN2, KCNAB3, KCNC4, KCNK13, KLF17P1, KLRA1P, KNL1, KRT37, KRTAP4-7, KXD1, LATS1,
LCOR, LGALS13, LHCGR, LOC100127886, LOC100130331, LOC100287483, LOC100505870, LOC100505960, LOC51145, LSG1, LZTS1, MAGEB4, MAGEC3, MAML3, MAPK4, MAU2, MC2R, MCF2L2, MGC13053, MGC4859, MINAR1, MINDY2, MLNR, MOS, MRPS18C,
MTNAP1, MTNR1B, N4BP2L2-IT2, NAG18, NEK1, NELFA, NEU3, NGDN, NOX3, NPHP1, NPVF, NPY4R, NR5A1, NSUN7, NXF2, OMP, ONECUT1, OPRM1, OR10H2, OR10H3, OR11A1, OR12D2, OR12D3, OR1A2, OR2B2,
OR2B6, OR2F2, OR2J2, OR2J3, OR2W1, OR6A2, OR7A10, OR7A17, OR7E24, OR7E87P, OTUD4, PAPOLB, PCDH11X, PCDHA6, PCDHB17P, PCDHGA11, PCDHGB6, PDCD11, PDE12, PDE6C, PHF14, PITPNM3, PKD2L2, PLA2R1, POFUT2,
PPARA, PPBPP2, PPP1R3A, PPP4R2, PPP4R4, PRDM13, PRDM5, PRPF4, PTTG2, PURG, QSER1, RAB9BP1, RAD21L1, RARS2, RASGRF1, RBM26, RBMXL2, RCVRN, REXO4, RIPK1, RNF17, RNF32, RNPS1, RORC, RPL13A,
RPL3, RPS20, RPS3A, RUBCN, RUNX1, S100G, S1PR5, SAFB, SCAND2P, SCN11A, SCN7A, SEMA7A, SETD2, SLC18A1, SLC25A21, SLC25A30, SLC4A10, SLC4A5, SLC6A2, SLC9A3, SMC6, SMG6, SMG7-AS1, SNW1, SNX13,
SPATA6L, SPICE1, SPINT3, SQSTM1, SRY, SYNPO2L, TAAR3P, TACR1, TAF4B, TAF7L, TAS2R10, TAS2R16, TAS2R3, TAS2R7, TAS2R8, TEX12, THPO, TIMP1, TLL1, TNNI3K, TNPO3, TRMT44, TRPC5, TSBP1, TYK2,
UBE2D4, ULK4, UNC5C, URB1, USP2, USP46, USP53, ZBTB7C, ZCCHC4, ZNF154, ZNF214, ZNF355P, ZNF407, ZNF41, ZNF460, ZNF480, ZNF556, ZNF674, ZNF695, ZNF749, ZNF780B, ZNF79, ZNF80, ZNF81, ZNF835

Down-regulated or lower (300):
ACTG1, ACTR1B, ADAM18, ADAM3A, ADAMTS13, ADH5, ADRB3, AKAP1, AKAP6, ALDH7A1, ALDOAP2, ALX3, AMELY, APBA2, ARHGAP28, ARHGEF4, ARMC7, ARMC9, ASIC2, ATAT1, ATG16L1, ATG9A, ATP6V0A2, AVP, B4GALT7,
BCL9, BLOC1S1, BMP8B, BRD7P3, BTN2A3P, C13ORF41, C2CD2L, CACNG5, CCDC134, CCDC40, CCDC57, CCDC70, CCIN, CCT8L2, CDC25C, CDC45, CDH8, CDK3, CDKL5, CETN1, CHMP4A, CLASP1, CNGB1, CNGB3, CNIH4,
COQ2, CRACDL, CROCCP3, CRX, CRYBB2, CRYGC, CST8, CTIF, CXCR6, CYLC1, CYP2W1, DAB1, DCAF1, DDR1-DT, DLGAP2, DMAC2L, DSTYK, DUX4L8, E2F1, E2F2, ELP6, EMX1, ENOX2, ENTPD2, EPHA5,
EPO, ESRRB, ETV2, ETV3, ETV7, EXOC7, FAM182B, FBXL18, FBXO22, FEZF2, FGF23, FNDC8, GABRA3, GBX2, GEMIN7, GIN1, GJD2, GLP1R, GNRH2, GOLGA8A, GRIN2B, GRIP2, H1-1, H2BC15, HAGH,
HAT1, HCRTR1, HDAC2, HDAC6, HGC6.3, HLA-DOA, HMGB1, HMX1, HNRNPDL, HOXD9, HS2ST1, HSPA1L, HTR5A, HTR6, HYDIN, IFNA6, IGKV1D-8, IMPG2, IRS4, ITFG2, JPH2, JRK, KCNH1, KCNJ1, KCNQ3,
KIF24, KIF26B, KIR3DX1, KRT19P2, LAMA1, LCMT2, LILRA5, LMAN1L, LOC100131298, LOC100294145, LOC145678, LOC284244, LOC399904, LOC400084, LOC644450, LRP6, LRRC41, MAP2K7, MAPK11, MAPKAPK5-AS1, MBOAT7, MECP2, MKRN7P, MTFR1, MTHFR,
MTOR, MTSS2, MXD3, MYL10, MYO7B, NAA80, NAGA, NDUFAF5, NDUFB2, NEU2, NFIX, NIF3L1, NKRF, NKX6-1, NPEPPS, NPHP4, NPHS1, NRG2, NRSN2, NUDT2, NUP85, OAZ3, ODF1, OPRK1, OR10C1,
OR10H1, OR51E2, OTUD7B, PAOX, PAX3, PBOV1, PC, PCBD1, PCDHA9, PCDHB1, PCDHGB5, PCYT2, PDCL, PDE11A, PDX1, PGM5, PGP, PKNOX1, PLA2G3, PMCH, POLE, POLR2J4, PPA2, PPM1A, PPP1R12A,
PPP1R2C, PPP6R2, PRDX2, PRKAA2, PRMT8, PTPRO, QTGAL, RAB3A, RAD54L, RASSF8, REG1CP, RERE, RGR, RGS6, RHO, RIN1, RLN1, RNF126P1, RPL24, RPS7, RREB1, RSPH14, RTEL1, SCNN1G, SEC14L3,
SEC14L4, SEZ6L, SGSH, SHANK1, SIGLEC7, SIRPB1, SLC14A2, SLC1A7, SLC22A6, SLC34A1, SLC5A2, SLC66A1, SLC6A11, SLC8A1, SMAD6, SNAPC5, SNRNP35, SPACA1, SPDEF, SRC, SSTR1, SSX7, STUB1, STXBP2, SYCP1,
TAB1, TASOR, TBX10, TBX6, TCP10L, TCP10L3, TEKT2, TFDP3, TGOLN2, THAP3, TLE6, TLR8, TLX1, TMCO1, TMEM151B, TMEM212, TMPO, TPGS2, TRBC2, TRBV10-2, TRNAU1AP, TRPM8, TTC12, TTC13, TTC38,
TUBGCP2, UBTD1, UCP3, UGGT1, USH2A, USP27X, VAC14, VAMP5, VAX2, VIPR2, VPS11, VPS28, VPS53, WASHC5, ZC3H7B, ZFP64, ZFR2, ZKSCAN4, ZNF174, ZNF221, ZNF250, ZNF324B, ZNF362, ZNF821, ZSWIM8

Gene set: NTRK3 knockdown 96h PC3
